TP53 (DataSet_03_358)
Homo sapiens, KnockTF

Method: differential expression after knockdown or knockout of a transcription factor or cofactor; direction is not given

Most changed genes, in the source's order (500):
EDA2R, FOSB, CD163L1, EGR3, INPP5D, PCDH20, SPATA18, ZNF630, UNC5D, CFH, GRAP, FXYD5, PITX3, MIR1282, IGSF10, AKAP14, VCAM1, NKD2, DYNLT5, ICAM1, NXPH1, ACP5, FAS, ADAMTS16, DLL3,
HVCN1, SLITRK3, SERPINI1, SNORD139, GPR61, LHFPL5, MIR570, JPH4, OCIAD2, SNORA24, CRB1, KRT19, SNORD83A, PTP4A3, WNT1, AOC3, LDHC, MMP28, UNC13C, SLC6A15, CYP1B1, IRX4, CCN3, SNORD57, LPAR5,
PTGDS, RCAN3, ENG, PAPPA2, PLAC8L1, RPRML, SNORD26, SNORD35A, CPEB1, PLN, CD70, SNCA, HRK, UNC13A, ARHGAP9, LY96, SNORD38A, SNORD56, NIBAN1, CNTNAP2, PLA2G3, INHBE, APOC1, POTEE, PCK2,
CRTAC1, EGR2, H3C2, PLCH2, BCAN, IL7R, NR4A1, GMNN, CHSY3, SNORD29, GDF15, LPL, MOV10L1, CDKN1A, PLEKHG4B, FAM241A, GLB1L3, HCG4, MIR1914, SKINT1L, TIE1, IL34, MIR3916, ANKRD36BP1, CCDC154,
MYBPC2, NUDT9P1, SLC4A4, TMEM71, SLITRK1, UBD, MYO7A, CELF6, AIRE, PRKCH, SNORD33, SNORD50B, TBX3, PRKG1, SFRP5, C3, ACTA2, POSTN, CHN2, ADAM33, GMFG, GRM5, SLC38A11, SNORD24, SNORD30,
WNT16, ZNF826P, EMILIN1, RUNDC3B, SCG3, SLC24A5, TCIM, CCND2, PPP1R1B, LINC02870, HEYL, DRC11, NHLH1, PLAC1, SNORD97, TEX15, OAS1, MT1G, SNORA25, B3GAT1, HOXB9, ADM2, DLL4, TMIGD2, IL4I1,
SNORD104, ZBTB7C, QPCT, LUM, F11R, ATOH7, CRISPLD1, CRYBA1, DMBX1, MIR1304, MIR647, SLC27A6, SNORA57, TRPM1, PCDH8, CYP27B1, KCNE1, SNORD4A, MMP7, DGKG, SNORD5, STUM, LCNL1, SLFN5, RASEF,
FREY1, DBIL5P2, GAL3ST2, GIPR, GRIN2A, KCNJ4, MYL1, SLC7A5P1, SPDYE5, STAMBPL1, ZBTB16, OAS2, TBX18, GPNMB, SLC15A1, ACSBG1, GLB1L2, KIT, KRT16, YIPF7, ZNF560, MIR221, RFESD, RENBP, ELFN2,
HSPA6, INSRR, ITGB2, ITGBL1, KCNK4, LOC100129620, MUC12, PIK3AP1, S1PR1, SNORD2, SNORD59A, SYPL2, TSLP, SNRPN, ACTN2, CMPK2, SOD2, BIRC3, CRABP1, GPR18, THBS2, ANGPTL4, SNORD10, CTSS, SNORD47,
ALG1L2, C11orf96, C20orf203, CNTN4, COL24A1, CRB3, DDX25, FAM133A, NALF1, LRRC8C-DT, GNAT2, IPCEF1, KRT86, NRXN2, RAI2, TACSTD2, TMPRSS3, TNFAIP2, PRELP, SCN4B, EPSTI1, MEIG1, TRIM54, SLC18A2, SNORD44,
C1S, SLC3A1, NIPAL3, HNRNPA3P1, PNMT, SLC7A7, SNORD28, ABCA5, CD40, RBM47, TMPRSS7, WDR86, SNAP25, NPPA, CUEDC1, TAF4B, CAPN12, C16orf89, HR, IGFBPL1, IFI44L, ITGA9, HLA-G, ABCA12, ACTR3C,
ADARB2, AKR1C2, ANKRD33, C2, C22orf31, SPATA31H1, BICDL1, CDH1, CLRN3, NIBAN3, GGT3P, GLYATL1, KLF15, MAL, MIPOL1, MPPED2, NPM2, PDE3B, SH3GL1P2, SLC39A8, SNORD102, SNORD48, VHLL, CYTL1, ST8SIA1,
FGD5, GBP4, VGF, RASIP1, HPDL, ELAVL3, SLC43A1, AGTR1, H2BC17, WNT4, SPIB, NOX4, ELMOD1, COL3A1, ELOVL3, MRPL42P5, PADI1, PDE6G, SNORA33, VAX2, JDP2, KIF1A, ASNS, CASP4, IFIH1,
SLFN11, ARHGAP24, CSNK1A1P1, MIR635, PABPC5, KLF2, PARP8, KIRREL3, FUT1, SLC35F2, LOC100129931, NRSN1, SNORD23, TH, APOE, C2orf66, GALNT13, IFITM1, MTRNR2L6, SLC9A9, TFRC, NXPH4, ABCC6P1, AMZ1, AP1M2,
BMX, CD8A, CDH22, CELF4, DCT, DNAJB7, FABP6, FAR2, FLI1, GFRAL, GNA14, GTSF1L, GZMM, HNF1A, HRH3, LAMA3, LCN12, MADCAM1, PPARGC1B, PRH2, RALGPS2, SCGB3A2, SELENOP, SLC67A1-AS, SLC23A1,
SLC5A10, SNORA71B, SNORD110, SNORD19, SNORD36B, STK31, SYT13, TMEM74, RGS14, DERL3, DDIT3, GREM1, ABCC2, MTRNR2L10, HLA-DQA1, ITGA1, PHGDH, MCF2, TNFAIP3, MIR7-1, EGFL7, PI15, WNT11, COL10A1, ALPK1,
MYBPHL, MYPN, SCN5A, SNORD79, SYNPO2L, QPRT, UGCG, EPPK1, GCH1, CRLF1, SNORD96A, PLA2G4C, SYN1, HERC5, MARCHF1, MGST1, ACVR1C, ADAMTS1, BAAT, CD37, CLEC4E, HS6ST2, MZB1, PPFIBP2, SNORD116-20,
SNORD35B, DNAI3, ZCWPW1, SNORD36A, EFEMP1, PLPPR5, STC2, STOML3, CLDN11, SNORA32, DMBT1, FGF17, FRMPD1, STRA6, SDF2L1, ZNF473CR, BGN, NOL4, CST6, CDKN2A, LAMA4, CIDEB, MEGF6, PPM1H, RYR3,
CDH5, MYLIP, APRG1, TSPOAP1, GGT5, GLI1, TSPAN11, UCN, RAPGEF3, HSPA5, BARX1, BHLHA15, KCNJ5-AS1, MIR9-1HG, C6orf58, CCNB3, CHRNA9, COL1A2, CTAGE11P, CYP2C18, LRATD1, GJB3, GUCY1A1, HCN4, ISLR,
KCND2, KCNK3, B3GAT1-DT, LOC643542, LOC729609, MIA, MIR1204, MIR3685, MT1A, NDST4, PLA2G4E, PMCHL2, RASAL3, RNU4ATAC, SALL4, SAMD5, SATL1, SCARNA16, SLC22A9, SLC39A12, SNORA44, SNORD16, SPTBN4, SYCP3, TMEM31
